CPC003 VCAP 24H-cgp 71683 hydrochloride-10.0
Homo sapiens, Enrichr library LINCS L1000 Chem Pert

Set type: genes differentially expressed after treatment with a drug or compound
Resource: https://clue.io/

Up-regulated or higher (115):
ABL1 ACP1 ACTL7A ADCY2 ADCY9 ADH5 AHR AKR1C2 ALG6 ALMS1 ALOX5AP ARHGAP12 ARHGEF3 ASB4 BATF BTF3P11 C2CD5 C5 CAD CAPN10 CAV2 CBFA2T2 CBLL1 CCDC30 CCL25
CDC14A CDHR1 CEP72 CEP76 CHRDL1 CLCNKB CLPX CNPY3 COCH CPA4 CPD CREB1 CYP2W1 DBH DCAF10 DCAF11 DLGAP1 DNAH9 DNAJC6 DNMT3L DPT DRD2 DSG2 DYNC1LI2 EPN2
ERGIC3 ERLIN1 ERVMER34-1 EZH1 FBXO9 FERRY3 GMNN GNAT1 GRID2 GTSE1 HLF HOMER2 HSD17B11 HSPA1L IDH3A IFT122 IFT74 IGHM IL22RA1 INTS9 ITGA1 ITGA10 ITGA2 ITGA8 ITPK1
ITSN1 JAK3 JUN KCNJ5 KDM4A KRT31 LHX1 LMF2 LMX1B MAPKBP1 MNAT1 MVB12B NAXD NOTCH1 NPR1 NQO2 OLFML2B OR10J1 P2RY14 P2RY2 PDK3 PPP3R1 PTGDR RBCK1 RBM15B
RFC5 RNPS1 RRP8 SLC27A3 STX1A TANK TAPBPL TAX1BP1 TBC1D1 TCF12 TGM2 THY1 TMEM106C XIST YIPF1

Down-regulated or lower (83):
- ABCC6 (ATP binding cassette subfamily C member 6)
- ABCF3 (ATP binding cassette subfamily F member 3)
- ACRV1 (acrosomal vesicle protein 1)
- ADAM3A (ADAM metallopeptidase domain 3A (pseudogene))
- ADAMTS9 (ADAM metallopeptidase with thrombospondin type 1 motif 9)
- ADGRA2 (adhesion G protein-coupled receptor A2)
- ADGRB3 (adhesion G protein-coupled receptor B3)
- ADGRE3 (adhesion G protein-coupled receptor E3)
- ADSS2 (adenylosuccinate synthase 2)
- AKR1C1 (aldo-keto reductase family 1 member C1)
- ALOX12 (arachidonate 12-lipoxygenase, 12S type)
- AMD1 (adenosylmethionine decarboxylase 1)
- ANKRD36BP2 (ankyrin repeat domain 36B pseudogene 2)
- ANO10 (anoctamin 10)
- ANXA2 (annexin A2)
- APOA1 (apolipoprotein A1)
- ARL1 (ARF like GTPase 1)
- ATP6V1D (ATPase H+ transporting V1 subunit D)
- BACH1 (BTB domain and CNC homolog 1)
- BAD (BCL2 associated agonist of cell death)
- BCL2 (BCL2 apoptosis regulator)
- BCL6 (BCL6 transcription repressor)
- BHMT2 (betaine--homocysteine S-methyltransferase 2)
- BMP5 (bone morphogenetic protein 5)
- BTC (betacellulin)
- CADM4 (cell adhesion molecule 4)
- CAPRIN1 (cell cycle associated protein 1)
- CD164 (CD164 molecule)
- CD86 (CD86 molecule)
- CDC16 (cell division cycle 16)
- CDKL5 (cyclin dependent kinase like 5)
- CLSTN1 (calsyntenin 1)
- CNOT4 (CCR4-NOT transcription complex subunit 4)
- CNTLN (centlein)
- CREBBP (CREB binding lysine acetyltransferase)
- CYP51A1 (cytochrome P450 family 51 subfamily A member 1)
- DCAKD (dephospho-CoA kinase domain containing)
- DEGS1 (delta 4-desaturase, sphingolipid 1)
- DHRS2 (dehydrogenase/reductase 2)
- DLGAP1 (DLG associated protein 1)
- DPYD (dihydropyrimidine dehydrogenase)
- DUSP3 (dual specificity phosphatase 3)
- EED (embryonic ectoderm development)
- EGFR (epidermal growth factor receptor)
- EIF4ENIF1 (eukaryotic translation initiation factor 4E nuclear import factor 1)
- EPRS1 (glutamyl-prolyl-tRNA synthetase 1)
- ESRRA (estrogen related receptor alpha)
- ESS2 (ess-2 spliceosome associated protein)
- EXTL1 (exostosin like glycosyltransferase 1)
- FERMT2 (FERM domain containing kindlin 2)
- FOLH1 (folate hydrolase 1)
- GABRG2 (gamma-aminobutyric acid type A receptor subunit gamma2)
- GUCY1A2 (guanylate cyclase 1 soluble subunit alpha 2)
- H2AC6 (H2A clustered histone 6)
- HLA-DMA (major histocompatibility complex, class II, DM alpha)
- HROB (homologous recombination factor with OB-fold)
- IGFBP1 (insulin like growth factor binding protein 1)
- IL1B (interleukin 1 beta)
- JMJD6 (jumonji domain containing 6, arginine demethylase and lysine hydroxylase)
- KIFBP (kinesin family binding protein)
- LAGE3 (L antigen family member 3)
- LOC1720
- MMP1 (matrix metallopeptidase 1)
- NCK2 (NCK adaptor protein 2)
- PCM1 (pericentriolar material 1)
- PIP4K2B (phosphatidylinositol-5-phosphate 4-kinase type 2 beta)
- PLEKHH3 (pleckstrin homology, MyTH4 and FERM domain containing H3)
- PLEKHJ1 (pleckstrin homology domain containing J1)
- PRB1 (proline rich protein BstNI subfamily 1)
- PRKACA (protein kinase cAMP-activated catalytic subunit alpha)
- PTGS1 (prostaglandin-endoperoxide synthase 1)
- PUM2 (pumilio RNA binding family member 2)
- QTMAN (queuosine-tRNA mannosyltransferase)
- RASA1 (RAS p21 protein activator 1)
- SACK1E (scaffolding CK1 anchoring protein E)
- SBSPON (somatomedin B and thrombospondin type 1 domain containing)
- SMC4 (structural maintenance of chromosomes 4)
- STAT5B (signal transducer and activator of transcription 5B)
- TGFBR2 (transforming growth factor beta receptor 2)
- TRAM2 (translocation associated membrane protein 2)
- WASF3 (WASP family member 3)
- WASHC3 (WASH complex subunit 3)
- ZC2HC1C (zinc finger C2HC-type containing 1C)
